# Up-regulated Genes In The Liver Of 6 Mon HD Q140 Mice Vs Q20 GSE78273

Organism: Mus musculus
Source: Enrichr library HDSigDB Mouse 2021
Set type: gene signatures collected for Huntington's disease research
Resource: https://www.hdinhd.org/

Genes (10):
Abhd10, Gskip, Prkd2, Rpgrip1, Slc9a1, Mkrn1, Prss36, Nos3, Tacc3, Bhmt1b

Study: GSE78273
